VDR KO MOUSE GSE2421 CREEDSID GENE 1151 UP
Mus musculus (genes given as human orthologs), ChEA3 benchmark signatures

Content: genes that go up after a single transcription factor is knocked out, knocked down or overexpressed (GEO study)

Genes (206):
ATP5PF, UBE2G1, RPS2, EIF3F, FGL2, RPL34, ATP6V0C, ATP5MK, GNS, RHOB, TMSB10, CNDP2, CLEC4D, PTPN18, CD302, YBX1, PXN, ATP6AP2, PABPC1, TM9SF2, MBNL1, RPL14, RPL38, CYC1, SPI1,
RASA3, SNRPC, NDUFA13, RAP1B, ASAH1, IRF8, HCK, ITM2B, CMIP, TIMP2, PPP1CC, WNK1, SARAF, CTSS, ZNRD2, RRAGC, SNRPE, BASP1, RPL37A, NDUFB8, HNRNPAB, CYRIB, ACTG1, RPS17, RPS26,
LIPA, RPS11, EFHD2, SUMO2, ZMYND8, LARP1, SH3GLB1, LPL, MAP2K1, DNAJC8, TNFAIP2, SLC3A2, RPS4X, CHMP5, MACROH2A1, SMPDL3A, RSRP1, CEPT1, RAC1, CD47, PPP2CA, MARCKS, RPS28, PICALM, NDUFA1,
GNG5, STAT1, ARL5A, PNP, FABP5, ARPC2, MICOS10, PACSIN2, RPL5, HSPA5, PLBD1, SEM1, ITM2C, PRDX1, RPL26, ATP1B3, SLC25A3, RPL27A, GTPBP2, ZDHHC14, COX5A, VIM, TMED2, RPL35, CRLF2,
CBFB, ANAPC13, LAMTOR3, PPP2R5A, PYHIN1, OAZ1, PSMA3, RPS29, CMPK1, HINT1, CLTA, SDCBP, PGD, RPS15A, CNTD1, APOE, RPLP2, RPL39, MALAT1, LST1, YWHAB, TGFB1, TYROBP, LIMD2, SELENOP,
HACD2, JUND, GRN, RPL41, MYD88, SERP1, NOP10, TCEAL9, RPL24, CLPTM1L, NINJ1, ERO1A, ATP5IF1, COX7A2, RPL23, PABPN1, RPS24, PITPNA, UBA52, NDUFV3, RPL36, CTSC, UQCRB, TBCA, CDK2AP1,
CLIC4, LAMP1, TMEM243, RPS21, RPS20, CREG1, ADAM9, COX6C, RAB1A, CD99, NDUFA3, SPP1, S100A4, MTPN, ABHD16A, HSD17B11, UBC, RPL13, COPS9, PTP4A2, CHMP4B, RPS23, TMSB4X, RNF130, CCL5,
B2M, NDUFB11, AP3S1, SNX3, DEK, BSCL2, BAG1, PCBP1, RHOQ, NRP1, RPSA, GLTP, S100A11, TPT1, TMA7, C1QBP, RTN4, MCL1, RPS18, SASH1, TUBA1B, COX6A1, RPS27A, MPEG1, SHISA5,
CHCHD2, RPL35A, CRIP1, BTG1, ATP5PD, VDAC1
